# Dmd Deficiency mouse GSE897 sample 905

Organism: Mus musculus
Source: Enrichr library Gene Perturbations from GEO
Set type: genes differentially expressed after knockdown, knockout, mutation or overexpression of the named gene
Resource: http://www.ncbi.nlm.nih.gov/geo/

Up-regulated or higher (344):
2610042L04Rik Aamdc Actc1 Actg1 Actr3 Ahnak Aimp2 Akr1a1 Alas1 Amot Angptl2 Ankrd1 Anxa1 Anxa11 Anxa2 Anxa5 Apoe Arf1 Arf4 Arhgdib Arl6ip1 Arl6ip5 Arln Arpc2 Arpc3
Atox1 Atp1b3 Atp5c1-ps Atp5mj Atp6v0c Atp6v1d Atp6v1g1 Azin1 B2m Bgn Brk1 Btf3 Bud31 C1qb C1qc C3ar1 Ca3 Calm1 Calm2 Capns1 Capza1 Capza2 Casq1 Cav1 Cav3
Cavin1 Ccl2 Ccl9 Ccr2 Cd164 Cd53 Cd55 Cd55b Cd63 Cd74 Cd93 Cdc42 Cdkn1c Cfd Cfl1 Chrnb1 Cited2 Cltc Cnih1 Cnn3 Col15a1 Col1a1 Col1a2 Col3a1 Col4a1
Col4a2 Col5a1 Col5a2 Col6a1 Col6a2 Col6a3 Cox5b Cox6a1 Cox7a2 Cox7b Cpt1a Crip1 Cstb Ctsb Ctsh Ctsl Ctss Ctsz Dbi Dnaaf10 Dnajc8 Dscaml1 Dstn Dynll1 Eef1a1
Eid1 Eif2s3x Eif3c Eif3k Eif3m Elob Emp1 Emp3 Eno1b Erh Esd Fscn1 Ftl1-ps2 Fto Gamt Gas1 Gltp Gm10221 Gm11353 Gm11847 Gm15772 Gm6570 Gnai2 Gnas Gpam
Gstp1 H19 H2-Aa H2-D1 H2-Eb1 H2-K1 H2az1 H3f3a H3f3b Hcfc1r1 Hif1a Hint1 Hk1 Hmgn1 Hmox1 Hnrnph1 Hsp90b1 Hspa5 Dap Ifi211 Ifitm3 Igf2 Itgb1 Itm2a Itm2b
Jpt1 Jund Kctd12 Mpp1 Kif22 Klf6 Lamp1 Lamp2 Laptm4a Dld Lgals1 Lgals3 Lgmn Lilrb4b Lmo7 Lsp1 Lum Ly6a Ly6e Lyz2 Macf1 Maged2 Marcks Mat2a Med27
Mgp Mllt11 Mmp12 Morf4l2 Mpeg1 Mrfap1 Msn Msrb1 Mt1 Mt2 Mthfs Myadm Myh9 Myl12a Myl12b Myl4 Mylpf Naca Ndfip1 Ndufb11 Ndufb3 Ndufs3 Ndufs5 Nipsnap2 Nop10
Npm1 Nptn Nras Nrep Oaz1-ps Ociad1 Ostc Paip2 Pcbp1 Pcna Pcolce Pdhb Pdk4 Pdlim3 Peg3 Pgam1 Pgam2 Pgk1 Pip4p2 Pkm Plp2 Plpp1 Polr2l Pomp Postn
Ppia Ppic Prdx1 Prkar1a Prnp Prss23 Psma2 Psma6 Psmb7 Psmc6 Psmd6 Ptma Ptms Ptp4a2 Rab5a Rac1 Rack1 Rad21 Ran Rars1 Rbm3 Reep5 Rhob Rnaset2a Rpl10
Rpl10a Rpl13 Rpl18 Rpl19 Rpl21 Rpl22l1 Rpl23a Rpl27a Rpl27a-ps4 Rpl3 Rpl34 Rpl36 Rpl41 Rpl6 Rpl7 Rpl7a Rpl8 Rplp0 Rplp1 Rps10 Rps15a Rps16-ps2 Rps18-ps6 Rps23 Rps26
Rps27a Rps27rt Rps28 Rps3 Rps3a1 Rps6 Rps7 Rrad S100a11 S100a13 S100a4 S100a6 Sat1 Sec11a Sec61g Selenof Serinc3 Serp1 Serpina3n Serpinb6a Serpinh1 Spp1 Sh3bgrl Smad1 Snx3
Snx6 Snx9 Sparc Srp14 Srsf2 Stbd1 Sumo1 Sypl2 Tagln2 Thbs1 Timp1 Tmem119 Tmem165 Tmem176b Tmem43 Tmod3 Tmsb10 Tmsb4x Tnni1 Tnnt1 Tpm4 Trp53inp2 Tsc22d1 Tspan7 Tuba1a
Tuba1b Tuba1c Tubb5 Tubb6 Txn1 Tyrobp Ubb Ubl5 Ugdh Uqcr10 Uqcrb Uqcrq Vcl Wdr1 Ywhah Ywhaq Ywhaz Zfand6 Zfp36l1

Down-regulated or lower (256):
2900097C17RIK, 9530068E07Rik, Aamp, Abcb4, Abcc9, Acadm, Aco2, Acta1, Actn3, Acyp2, Adss1, Agl, Ak1, Akr7a5, Akt1s1, Aldoa, Amd2, Anapc5, Ankrd2, Anxa6, Apba3, Apod, Aqp1, Art1, Art3,
Atl2, Atp1a2, Atp2a1, Atp5f1a, Atp5f1e, Aup1, BC094435, Bckdk, Bin1, Bnip3, Bsg, Cacna1s, Cacna2d1, Calm3, Capn3, Ccng1, Cd99, Cdc34, Cdc37, Cebpb, Chchd10, Ckmt2, Clip1, Clip4, Cmbl,
Coq10a, Cox6a2, Crat, Csde1, Csnk1g2, Cul3, Cystm1, Dctn1, Ddit4, Dlst, Drap1, Dvl1, Dyrk1a, Echs1, Eci1, Eef1a2, Eef2, Egln1, Egln2, Eif1, Eif4ebp2, Eno3, Entpd4, Erdr1x, Fabp3,
Fastk, Fem1a, Fkbp5, Fkbp8, Fmc1, Fmod, Fxyd1, Gaa, Gadd45g, Gapdh, Gatd3a, Gcsh, Get3, Ghitm, Gng5, Gpc1, Gpcpd1, Gpd1, Gpx3, Grina, Gsk3a, Gsn, Gys1, H1f2, Hba-a1,
Hbb-b1, Hdac5, Hipk3, Hk2, Hr, Hrc, Hspa9, Idh2, Ilrun, Inmt, Inppl1, Ivd, Kcmf1, Kcna7, Kcnj11, Kif1b, Kif1c, Klf9, Klhl21, Ldb3, Lpin1, Lpl, Maf1, Map1lc3a, Mapkapk2,
Marchf6, Mb, Mef2c, Mef2d, Mfge8, Mfn1, Mgst3, Mknk2, Mllt3, Morf4l1, Mstn, Mtch2, Mtfr1l, Myh4, Myl1, Myl2, Myom2, Ncbp2as2, Ndrg2, Ndufa3, Ndufa8, Ndufb5, Ndufb8, Ndufc1, Ndufs2,
Ndufv1, Nfe2l1, Nfic, Nfix, Nomo1, Nr1d2, Nr4a1, Nrap, Oaz2, Ogdh, Oxct1, Padi2, Paip2b, Park7, Pde4dip, Pfkm, Pgm2, Phka1, Phkg1, Phlda3, Pkia, Pla2g12a, Plin4, Pnpla2, Ppp1cb,
Ppp1r3c, Pptc7, Prdx3, Prdx6b, Prkar2a, Psmd3, Ptp4a3, Pttg1, Pvalb, Pygm, Rab10, Rab12, Rab7, Rabac1, Rad23a, Rbm38, Retreg1, Rfk, Rgs5, Rmnd5a, Rnasek, Rnf10, Rnf167, Rpl37a, Rps2,
Rsrp1, Rtn2, Ryr1, Sar1b, Scn1b, Sdhb, Sdhc, Sgca, Sgta, Slc12a2, Slc25a25, Slc25a4, Slc27a1, Slc2a4, Smpd1, Sqstm1, Srp68, Srpra, Ssr3, Stk40, Sucla2, Sun2, Syngr2, Tab2, Me1,
Tff1, Timm23, Timp3, Tle5, Tmem259, Tnks2, Tnnt3, Tpt1, Tuba4a, Tuba8, Twf2, Txnip, Ubc, Ube2b, Ube2g1, Ubl3, Ubr4, Uqcrc1, Uqcrc2, Usp2, Usp24, Vegfa, Vps72, Wdtc1, Xpr1,
Ybx3, Ypel3, Ywhag, Zbtb16, Zfand5, Zfp106

Study: GSE897
